Gene set: Macelignan
Species: Homo sapiens
Database: Enrichr library LINCS L1000 Chem Pert Consensus Sigs
Set type: genes differentially expressed after treatment with a drug or compound
Resource: https://maayanlab.cloud/sigcom-lincs/#/Download

Up-regulated or higher (249):
ABCC1, ADM, AGR2, AHNAK2, AKAP12, AKR1B10, AKR1C1, AKR1C2, AKR1C3, AKT3, ALDH1A3, ALDH3A1, AMOTL2, ANXA3, ANXA5, APOBEC3A, ARAP3, AREG, ARHGEF2, ARID5B, ATIC, AXL, BASP1, BCL2L1, BHLHE40,
BHLHE41, BICC1, BOP1, BYSL, CAMKK2, CAPN2, CARD10, CAVIN3, CCL20, CCN1, CCN2, CD55, CD93, CEACAM5, CEBPB, CES1, CHST15, CLDN3, COCH, COL5A2, COMP, CRISPLD2, CXCL2, CXCL8, CYP51A1,
DDIT4, DDX10, DDX21, DHCR24, DKK1, DLC1, DUSP4, DUSP5, DUSP6, DVL1, EDN1, EGR1, EGR2, EGR3, ELK3, EMP1, ENC1, EPHA2, EREG, F2RL1, FGFBP1, FHL2, FLNA, FOLR1, FOSL1,
FOSL2, G0S2, GALNT6, GDF15, GEM, GLRX, GPRC5A, GPX2, GRWD1, GSDME, HBEGF, HERPUD1, HMGCS1, HSPA1A, HSPA6, ICAM2, IER3, IGF1R, IL1B, INAVA, INHBA, IRAK1, IRS1, ISG20, ITGA3,
ITGB4, ITPR3, JADE2, KCNJ15, KLF10, KLF2, KLF5, KLF6, KLK10, KLK6, KRT14, KRT17, KRT18, KRT5, KRT6A, KRT6B, KRT7, KRT8, KRT81, LAMB3, LAMC2, LDLR, LEF1, LGALS1, LIF,
LMCD1, LRRC32, LXN, MAFF, MAGEA3, MAMLD1, MARCKS, MCL1, MICAL2, MICALL1, MMP7, MSLN, MSMB, MYC, NAMPT, NCOR2, NEDD9, NFKBIA, NKX3-1, NOLC1, NOP16, NOTCH3, NPAS2, NPY, NR3C1,
NR4A1, OSBPL10, PDGFA, PDLIM4, PER2, PFAS, PHLDA1, PHLDA2, PI3, PLAT, PLAU, PLAUR, PLEC, PLIN2, PLK2, PMEPA1, POU2AF1, PPIF, PPL, PPP1R15A, PPRC1, PRELP, PRMT1, PRNP, PTGS2,
PTX3, PUM3, PXDC1, PXN, R3HDM4, RBBP8, RELB, RGCC, RGS2, RRP12, RRS1, S100A12, S100A2, S100P, SAMD4A, SDC1, SDC4, SEH1L, SERPINA1, SERPINB5, SERPINE1, SFN, SFTPA2, SFTPB, SFTPC,
SGCE, SIK1, SLC20A1, SLC25A37, SLC35F2, SLC43A3, SLC7A1, SLC7A11, SLPI, SMAD3, SMAD7, SMAGP, SOX9, SPATS2L, SPOCK1, SPON1, SPRR2B, SPRY1, SPRY2, SPRY4, SQLE, SRPX2, ST6GAL1, STX1A, SVIL,
SYNJ2, TACSTD2, TGFBI, THBS1, THBS2, TIMM9, TM4SF1, TNFAIP2, TNFAIP6, TNFRSF12A, TRIB1, TRIB3, TRIM29, TRIP6, TSC22D3, TSPAN8, UGDH, UPP1, VCAN, VEGFA, WDR43, WWTR1, XBP1, ZFP36L1

Down-regulated or lower (246):
PIK3R3, CTH, DAB2, TMEM255A, STMN1, NDP, GMNN, MPC2, CCNB1, CD164, EFHD1, TMT1A, SNRNP25, SELENBP1, MYLIP, HMGN5, HLA-DMA, TXNIP, ASPM, HDAC1, CLIC2, SCPEP1, PSRC1, CCL5, APOE,
DCP2, FAM169A, QPRT, P3H2, ARHGAP25, GSTM3, SNX6, HMGB2, CITED2, DENND1B, ENPP4, PNISR, RHOBTB3, ALDH2, MKRN1, TMBIM6, S100A8, FUBP1, HGF, PBX3, CSRP2, TTK, CTSC, NRIP3, NARF,
TOB1, PRAME, NDUFA1, ARL6IP5, SCGB1D2, MT3, MPC1, PPOX, APOBEC3G, ARL6IP1, MAOA, SYBU, PLAAT4, PTCH1, RARRES1, LUM, COL3A1, NAT1, APMAP, GPNMB, ITM2A, MS4A6A, CCL8, CDC23, TMEM14B,
RACGAP1, CST7, DNAJC12, NOL3, BLCAP, KRT20, LGMN, DIO1, ALAS1, EPHX2, GABARAPL2, HLTF, AK1, SPINK2, BRINP3, CCNF, CCNA2, MS4A4A, CTSW, CXCL10, ATP5IF1, GJA1, MAP1LC3B, SACM1L, GALNT12,
CREG1, DCXR, SLC1A1, ARMCX1, ERCC6L, CXCL12, GSDMB, SLC35A1, SLC4A4, CDCA8, ATP6AP2, SELENOP, TOP2A, GAS6, GLB1, TSPAN7, TMEM59, TCAF1, TENT5A, SARAF, NDUFB5, CDKN2C, PEG3, CDC20, SIGLEC1,
SPINK4, AR, DEFA5, HSD17B6, MGST3, MT1M, WNT5A, ASS1, UBR2, GPM6A, SELENOT, AURKA, GSTK1, ACTG2, NID2, INSM1, CRABP2, GPR18, CD69, APOC1, CENPE, CXCL9, C1QA, DEPDC1, ERLIN1,
SAMSN1, S100B, CLU, ZBED8, CRKL, BCHE, BUB1B, PBX1, IFT20, C1QB, ATP10D, FAM8A1, MAGED2, HMGN3, ALDH9A1, PHKA1, KLHDC10, ADAMDEC1, PEX11A, RHOT1, NEK2, GOLGA8H, TARDBP, FCGBP, CENPU,
ECI2, IDH1, IGSF6, UNC13B, KIF4A, VAMP1, FYB1, GAL, HLA-DQA1, SH3BGRL, UFD1, CCNE2, PRPSAP1, TFRC, GZMA, PPP1R3C, CDK1, CPM, CHI3L1, GZMK, BUB1, TERF2IP, ANKMY2, TSPAN13, KIF20A,
COL1A2, GRIA2, NAGK, CA2, CYTH1, NOSIP, NDN, NUPR1, AAMDC, MGAT4A, GRIK2, ATP6V0E2, KPNA2, MPPED2, TPD52L1, CTSG, EIF2AK1, HSD11B2, ITM2C, OLFM1, NUSAP1, RBL2, NMU, ATP5F1B, VPS45,
PTTG1, CASP3, BRD8, CLCA1, RBP1, IL11RA, MYL6, PSMD3, RSRP1, TMSB15A, CNOT8, TPX2, MANBA, POLB, ARNT2, GLUL, HMMR, MAP2K6, MSR1, ORC1, CXCL11
